# CPC007 HA1E 6H-BRD-K88198340-10.0

Organism: Homo sapiens
Source: Enrichr library LINCS L1000 Chem Pert
Set type: genes differentially expressed after treatment with a drug or compound
Resource: https://clue.io/

Up-regulated or higher (44):
- NR0B1 (nuclear receptor subfamily 0 group B member 1)
- KRT4 (keratin 4)
- GPRASP3 (G protein-coupled receptor associated sorting protein family member 3)
- MTMR7 (myotubularin related protein 7)
- IGHM (immunoglobulin heavy constant mu)
- FZD1 (frizzled class receptor 1)
- GAR1 (GAR1 ribonucleoprotein)
- PKP3 (plakophilin 3)
- PTK2B (protein tyrosine kinase 2 beta)
- ERG (ETS transcription factor ERG)
- ARHGEF6 (Rac/Cdc42 guanine nucleotide exchange factor 6)
- CD40 (CD40 molecule)
- NTRK2 (neurotrophic receptor tyrosine kinase 2)
- FAM149B1 (family with sequence similarity 149 member B1)
- CPS1-IT1 (CPS1 intronic transcript 1)
- BSPRY (B-box and SPRY domain containing)
- RRAGA (Ras related GTP binding A)
- AURKA (aurora kinase A)
- PPFIBP2 (PPFIB scaffold protein 2)
- DKFZP434A062 (uncharacterized LOC26102)
- ZC3H7B (zinc finger CCCH-type containing 7B)
- SGF29 (SAGA complex associated factor 29)
- CAPRIN1 (cell cycle associated protein 1)
- AMZ2 (archaelysin family metallopeptidase 2)
- DTL (denticleless E3 ubiquitin protein ligase adapter)
- CDK10 (cyclin dependent kinase 10)
- MAPRE3 (microtubule associated protein RP/EB family member 3)
- DMAC2 (distal membrane arm assembly component 2)
- EIF1AX (eukaryotic translation initiation factor 1A X-linked)
- ARL6IP4 (ARF like GTPase 6 interacting protein 4)
- ECEL1 (endothelin converting enzyme like 1)
- SMC1A (structural maintenance of chromosomes 1A)
- EPOR (erythropoietin receptor)
- NR3C1 (nuclear receptor subfamily 3 group C member 1)
- ELAVL1 (ELAV like RNA binding protein 1)
- CCDC22 (CCC complex scaffolding subunit CCDC22)
- ALDH3B1 (aldehyde dehydrogenase 3 family member B1)
- BMP7 (bone morphogenetic protein 7)
- ZNF586 (zinc finger protein 586)
- HSPH1 (heat shock protein family H (Hsp110) member 1)
- DMWD (DM1 locus, WD repeat containing)
- DHRS2 (dehydrogenase/reductase 2)
- UBE2C (ubiquitin conjugating enzyme E2 C)
- GZMK (granzyme K)

Down-regulated or lower (55):
- TMEM230 (transmembrane protein 230)
- RIMS2 (regulating synaptic membrane exocytosis 2)
- HUNK (hormonally up-regulated Neu-associated kinase)
- SFRP1 (secreted frizzled related protein 1)
- REEP4 (receptor accessory protein 4)
- IQCH (IQ motif containing H)
- RECK (reversion inducing cysteine rich protein with kazal motifs)
- PLXNA1 (plexin A1)
- IGHM (immunoglobulin heavy constant mu)
- KATNA1 (katanin catalytic subunit A1)
- PRLH (prolactin releasing hormone)
- HUS1 (HUS1 checkpoint clamp component)
- ZFAND5 (zinc finger AN1-type containing 5)
- HLA-DRA (major histocompatibility complex, class II, DR alpha)
- PLXDC1 (plexin domain containing 1)
- GJD2 (gap junction protein delta 2)
- SRC (SRC proto-oncogene, non-receptor tyrosine kinase)
- PTPN13 (protein tyrosine phosphatase non-receptor type 13)
- PPID (peptidylprolyl isomerase D)
- GMNN (geminin DNA replication inhibitor)
- DNMT1 (DNA methyltransferase 1)
- P2RY14 (purinergic receptor P2Y14)
- SERPINB13 (serpin family B member 13)
- CDC14B (cell division cycle 14B)
- RBCK1 (RANBP2-type and C3HC4-type zinc finger containing 1)
- KLHL26 (kelch like family member 26)
- ABCB6 (ATP binding cassette subfamily B member 6 (LAN blood group))
- ARFGAP1 (ARF GTPase activating protein 1)
- PLSCR2 (phospholipid scramblase 2)
- RPA1 (replication protein A1)
- ENPP1 (ectonucleotide pyrophosphatase/phosphodiesterase 1)
- ARID5B (AT-rich interaction domain 5B)
- SQLE (squalene epoxidase)
- CCL18 (C-C motif chemokine ligand 18)
- CXCR4 (C-X-C motif chemokine receptor 4)
- RREB1 (ras responsive element binding protein 1)
- SOX11 (SRY-box transcription factor 11)
- GAPDH (glyceraldehyde-3-phosphate dehydrogenase)
- GM2A (ganglioside GM2 activator)
- CHD8 (chromodomain helicase DNA binding protein 8)
- ANO10 (anoctamin 10)
- DNAI2 (dynein axonemal intermediate chain 2)
- APMAP (adipocyte plasma membrane associated protein)
- CXCR5 (C-X-C motif chemokine receptor 5)
- SLC29A1 (solute carrier family 29 member 1 (Augustine blood group))
- CYP3A43 (cytochrome P450 family 3 subfamily A member 43)
- PKLR (pyruvate kinase L/R)
- NPEPL1 (aminopeptidase like 1)
- BGN (biglycan)
- PRX (periaxin)
- CHST3 (carbohydrate sulfotransferase 3)
- SPINK2 (serine peptidase inhibitor Kazal type 2)
- API5 (apoptosis inhibitor 5)
- RFX1 (regulatory factor X1)
- GTF2E2 (general transcription factor IIE subunit 2)
